CPC005 A549 6H-doxorubicin hydrochloride-10.0
Homo sapiens, Enrichr library LINCS L1000 Chem Pert

Set type: genes differentially expressed after treatment with a drug or compound
Resource: https://clue.io/

Up-regulated or higher (71):
NR3C2 EID1 PROM1 PDE4DIP IGFALS TM4SF1 ITGA2B TG TGM2 IFI44L CCDC91 CYP1A2 ESR1 NTRK2 IFNA14 EPHX2 PTPRJ ID4 CBLL1 ITIH4 FGF14 CAST KCNK15 CPSF7 ZMYM6
CLCN4 ARHGAP11A IL22RA1 C2orf72 ITPR1 IER3IP1 DYNC1LI2 ZNF132 KIF22 NUSAP1 DICER1 ITGA10 LILRB3 LOC100287387 KNOP1 PKLR NR3C1 NEU2 APOOL AKAP13 ASS1 CNOT3 EDA2R WSB2 KLK13
IER3 INPP5B IFT81 IL27RA WNT7A TRPM3 OLFM1 IDH3G IQCC COLGALT2 AVEN CNOT8 ITSN1 PHC1 FBXO7 HNRNPA3 IGF2R IGSF3 NUDT7 ETF1 RRN3

Down-regulated or lower (140):
- ABCA5 (ATP binding cassette subfamily A member 5)
- ABCD2 (ATP binding cassette subfamily D member 2)
- ABHD2 (abhydrolase domain containing 2, acylglycerol lipase)
- ACAA1 (acetyl-CoA acyltransferase 1)
- ADCY10 (adenylate cyclase 10)
- ADH5 (alcohol dehydrogenase 5 (class III), chi polypeptide)
- AGK (acylglycerol kinase)
- AGRP (agouti related neuropeptide)
- AIDA (axin interactor, dorsalization associated)
- AIP (AHR interacting HSP90 co-chaperone)
- AKAP13 (A-kinase anchoring protein 13)
- AKAP8 (A-kinase anchoring protein 8)
- AMACR (alpha-methylacyl-CoA racemase)
- AMDHD2 (amidohydrolase domain containing 2)
- ANGPTL2 (angiopoietin like 2)
- ANKRD10 (ankyrin repeat domain 10)
- ANKRD36BP2 (ankyrin repeat domain 36B pseudogene 2)
- ANPEP (alanyl aminopeptidase, membrane)
- AOAH (acyloxyacyl hydrolase)
- AP3S2 (adaptor related protein complex 3 subunit sigma 2)
- APEH (acylaminoacyl-peptide hydrolase)
- AQP4 (aquaporin 4)
- ARHGAP25 (Rho GTPase activating protein 25)
- ARID5B (AT-rich interaction domain 5B)
- ARL4D (ARF like GTPase 4D)
- ARPC2 (actin related protein 2/3 complex subunit 2)
- ARRB2 (arrestin beta 2)
- ATG12 (autophagy related 12)
- ATP6V1C1 (ATPase H+ transporting V1 subunit C1)
- AURKA (aurora kinase A)
- B3GALNT1 (beta-1,3-N-acetylgalactosaminyltransferase 1 (Globoside blood group))
- B3GALT1 (beta-1,3-galactosyltransferase 1)
- B4GALT1 (beta-1,4-galactosyltransferase 1)
- BCAT2 (branched chain amino acid transaminase 2)
- BCR (BCR activator of RhoGEF and GTPase)
- BHLHE40 (basic helix-loop-helix family member e40)
- BLMH (bleomycin hydrolase)
- BTG3 (BTG anti-proliferation factor 3)
- C3 (complement C3)
- C6orf120 (chromosome 6 open reading frame 120)
- CACNA1I (calcium voltage-gated channel subunit alpha1 I)
- CALU (calumenin)
- CAMK1G (calcium/calmodulin dependent protein kinase IG)
- CARMIL1 (capping protein regulator and myosin 1 linker 1)
- CASP3 (caspase 3)
- CCN2 (cellular communication network factor 2)
- CCR9 (C-C motif chemokine receptor 9)
- CDC25B (cell division cycle 25B)
- CENPI (centromere protein I)
- CEP83 (centrosomal protein 83)
- CHTOP (chromatin target of PRMT1)
- CLCN3 (Cl-/H+ antiporter 3)
- CLN8 (CLN8 transmembrane ER and ERGIC protein)
- COL9A1 (collagen type IX alpha 1 chain)
- COL9A2 (collagen type IX alpha 2 chain)
- CREBBP (CREB binding lysine acetyltransferase)
- CTF1 (cardiotrophin 1)
- CTRL (chymotrypsin like)
- CYLD (CYLD lysine 63 deubiquitinase)
- CYP27B1 (cytochrome P450 family 27 subfamily B member 1)
- CYP4A11 (cytochrome P450 family 4 subfamily A member 11)
- CYRIA (CYFIP related Rac1 interactor A)
- DAP (death associated protein)
- DCAF8 (DDB1 and CUL4 associated factor 8)
- DHX34 (DExH-box helicase 34)
- DKK3 (dickkopf Wnt signaling pathway inhibitor 3)
- DMAC2L (distal membrane arm assembly component 2 like)
- DNAAF2 (dynein axonemal assembly factor 2)
- DNALI1 (dynein axonemal light intermediate chain 1)
- DPP6 (dipeptidyl peptidase like 6)
- DSCC1 (DNA replication and sister chromatid cohesion 1)
- EED (embryonic ectoderm development)
- ERAP1 (endoplasmic reticulum aminopeptidase 1)
- ESR1 (estrogen receptor 1)
- FAM149A (family with sequence similarity 149 member A)
- FAM149B1 (family with sequence similarity 149 member B1)
- FAT1 (FAT atypical cadherin 1)
- FDFT1 (farnesyl-diphosphate farnesyltransferase 1)
- FFAR3 (free fatty acid receptor 3)
- FKBP4 (FKBP prolyl isomerase 4)
- FOLR1 (folate receptor alpha)
- FOXC2 (forkhead box C2)
- FTCD (formimidoyltransferase cyclodeaminase)
- GAD1 (glutamate decarboxylase 1)
- GATA1 (GATA binding protein 1)
- GJB1 (gap junction protein beta 1)
- GMCL1 (germ cell-less 1, spermatogenesis associated)
- GOLGA2 (golgin A2)
- GOSR1 (golgi SNAP receptor complex member 1)
- GTF2E2 (general transcription factor IIE subunit 2)
- HAND2 (heart and neural crest derivatives expressed 2)
- HDGFL3 (HDGF like 3)
- HEG1 (heart development protein with EGF like domains 1)
- HROB (homologous recombination factor with OB-fold)
- HSF1 (heat shock transcription factor 1)
- HTATSF1 (HIV-1 Tat specific factor 1)
- IPO13 (importin 13)
- ITGB3BP (integrin subunit beta 3 binding protein)
- JADE2 (jade family PHD finger 2)
- JMJD6 (jumonji domain containing 6, arginine demethylase and lysine hydroxylase)
- JPT2 (Jupiter microtubule associated homolog 2)
- KCTD5 (potassium channel tetramerization domain containing 5)
- KIF14 (kinesin family member 14)
- KLHL21 (kelch like family member 21)
- KXD1 (KxDL motif containing 1)
- LINC00597 (long independently transcribed non-coding RNA 597)
- LIPA (lipase A, lysosomal acid type)
- LRRC15 (leucine rich repeat containing 15)
- MAP2K5 (mitogen-activated protein kinase kinase 5)
- MAPKAPK2 (MAPK activated protein kinase 2)
- MROH7 (maestro heat like repeat family member 7)
- MYRF (myelin regulatory factor)
- NMT1 (N-myristoyltransferase 1)
- NNT (nicotinamide nucleotide transhydrogenase)
- NOSIP (nitric oxide synthase interacting protein)
- NUP93 (nucleoporin 93)
- NUS1P3 (NUS1 pseudogene 3)
- PFKL (phosphofructokinase, liver type)
- PGM1 (phosphoglucomutase 1)
- PHGDH (phosphoglycerate dehydrogenase)
- PLSCR3 (phospholipid scramblase 3)
- PPAT (phosphoribosyl pyrophosphate amidotransferase)
- PSME2 (proteasome activator subunit 2)
- PTK2B (protein tyrosine kinase 2 beta)
- RAC2 (Rac family small GTPase 2)
- RECK (reversion inducing cysteine rich protein with kazal motifs)
- REG1CP (regenerating family member 1 gamma, pseudogene)
- RFC2 (replication factor C subunit 2)
- SATB1 (SATB homeobox 1)
- SGCB (sarcoglycan beta)
- SH3BP5 (SH3 domain binding protein 5)
- SLC19A4P (solute carrier family 19 member 4, pseudogene)
- SLC25A14 (solute carrier family 25 member 14)
- SMNDC1 (survival motor neuron domain containing 1)
- STAT3 (signal transducer and activator of transcription 3)
- STAT5B (signal transducer and activator of transcription 5B)
- TIMM9 (translocase of inner mitochondrial membrane 9)
- TMCO1 (transmembrane and coiled-coil domains 1)
- USP14 (ubiquitin specific peptidase 14)
- ZNF586 (zinc finger protein 586)
